# AD-55-EA62_10uM

Organism: Homo sapiens
Source: Harmonizome dataset NIBR DRUG-seq U2OS MoA Box Gene Expression Profiles
Set type: drug perturbation
Association: gene-drug perturbation associations by differential expression of gene following drug perturbation
Measurement: gene expression by RNA-seq

Dose=10uM, D-AP4 (Novartis, 1550579)

Increased expression (28):
ROMO1, CST3, NDUFB10, RPS15, FAU, RPS27, RPL18A, RPL37A, RPS14, SSR4, NDUFA11, RPLP2, UQCR11, RPS5, COX6B1, GSTP1, RPL38, NDUFA13, C19orf33, MYH6, MYL12B, MLF2, SNRPD2, PSMB6, NDUFA3,
RTL9, RPLP1, PHPT1

Decreased expression (16):
- MCM3 (minichromosome maintenance complex component 3)
- RPL11 (ribosomal protein L11)
- PTMA (prothymosin alpha)
- NUDT15 (nudix hydrolase 15)
- EEF1A1 (eukaryotic translation elongation factor 1 alpha 1)
- NDN (necdin, MAGE family member)
- DDB2 (damage specific DNA binding protein 2)
- RPL4 (ribosomal protein L4)
- UBAP2 (ubiquitin associated protein 2)
- PPM1G (protein phosphatase, Mg2+/Mn2+ dependent 1G)
- CSTF3 (cleavage stimulation factor subunit 3)
- RBPJ (recombination signal binding protein for immunoglobulin kappa J region)
- RBFA (ribosome binding factor A)
- PKM (pyruvate kinase M1/2)
- RAN (RAN, member RAS oncogene family)
- PABPC4 (poly(A) binding protein cytoplasmic 4)

Link: https://pubchem.ncbi.nlm.nih.gov/compound/1550579
